# BRD-K26241953_-666_MCF7_6.0_h_10.0_um

Organism: Homo sapiens
Source: Harmonizome dataset LINCS L1000 CMAP Signatures of Differentially Expressed Genes for Small Molecules
Set type: small molecule perturbation
Association: gene-small molecule associations by differential expression of gene following small molecule perturbation
Measurement: gene expression by L1000 assay

Increased expression (57):
DNAJB9, PRKCQ, ABCB6, TNFAIP6, UGT2B28, VEGFA, 1060P11.3, FAM30A, LTF, PRUNE2, CYP51A1, KAZN, RNASE6, CA12, RETREG2, SCGB2A2, HMOX1, HMGCS1, CXCL9, MSMO1, CHGB, PIR, CEP57, RETREG1, HMGCS2,
SLC1A1, HTATIP2, HSPA2, CLIC4, ACKR3, AQP3, PAPSS2, CXCL10, GLUL, MMP3, INSIG1, NAMPT, VWA5A, SEL1L3, PROM1, LDLR, MAT2A, FHL1, FXYD6, ABHD4, TSKU, SLC7A7, CLU, SPINK2, DUSP5,
PLPP3, CD58, RNF167, ACP5, ME1, MAP7, CD300A

Decreased expression (17):
- ALB (albumin)
- APOB (apolipoprotein B)
- CCN1 (cellular communication network factor 1)
- CFI (complement factor I)
- COL5A1 (collagen type V alpha 1 chain)
- COL5A2 (collagen type V alpha 2 chain)
- H2AZ2 (H2A.Z variant histone 2)
- HCAR3 (hydroxycarboxylic acid receptor 3)
- HEBP1 (heme binding protein 1)
- HS2ST1 (heparan sulfate 2-O-sulfotransferase 1)
- KRT14 (keratin 14)
- KRT17 (keratin 17)
- MCUR1 (mitochondrial calcium uniporter regulator 1)
- PEG10 (paternally expressed 10)
- SMAD1 (SMAD family member 1)
- TACSTD2 (tumor associated calcium signal transducer 2)
- TNS3 (tensin 3)
